Organism: Mus musculus
Source: Enrichr library RNAseq Automatic GEO Signatures Mouse
Set type: genes differentially expressed between conditions of a GEO RNA-seq study

Up-regulated or higher (250):
Ppp4r1 Ctsb Tpm2 Slc66a3 Cln8 Stra6l Snx7 Tcirg1 Slc25a25 Vrk1 Sars1 Arhgap10 Smpdl3a Pdgfa Gm21970 Myo19 CAAA01147332.1 Lrrc27 Sec14l1 Ccdc39 Nkiras2 Galnt6 Gpr137b Cblb Mcm4
Pigz Cenpo Rxra Gskip Sh2b3 Pbdc1 Fcgr3 Zfp934 Amdhd2 Nceh1 Slx1b Haus8 Anxa3 Metrnl Dpagt1 Hvcn1 Rpl10-ps1 Jun Lmf1 Fbxl7 Hexa Lgals3 Ccnd1 Wdhd1 Tbl1xr1
Trpv2 Rnf31 Zbtb33 Oxsr1 Lima1 Cab39l Amz1 Hscb Dpp9 Pnpla7 Ccdc22 Mrgpre Tollip 2200002D01Rik Lbr Rab8b Glb1 Brd4 Tuba1c Plod3 Wwp1 AC149090.1 Nagk Gm20517 Gba1
Pip5k1c Trim35 Mfsd12 Ctsa Arl8b Pknox1 Tmem273 Atp6v1a Btaf1 Gmeb1 Adissp Coro1c Gns Csf2ra Slc38a12 Lgals1 Dffb Lilrb4b Cherp Naglu Mdm2 Dusp7 Psmd8 Slc35f5 Actg2
Dhrs9 Msmp Mical1 Phka2 Anxa1 RP24-502D8.3 Foxp1 Slc39a13 Mastl Map2k5 Cd300ld Slc15a3 Zc3h8 Nup54 Gla Fblim1 Hpse Arfgap3 Impdh2 Hk3 Ppm1h Igf1 Furin Pik3r5 Tdg
Spg21 Cdkn1a Ncoa3 Pf4 Antxr2 Zfp518a Plekhm2 Arhgap22 Brme1 Rab14 Fam72a Lrp12 Krcc1 Capg Mcm7 Cd300c2 Reep3 Cxcl3 Ero1a Rhbdf2 Psap Dock2 Uimc1 Cds1 Pold3
Gga1 Arl11 Bcl2a1b Cyba Tmem106a H2ax Lmna Gas2l3 Plk2 Lpp Snx8 Cbfa2t2 Zkscan6 Bltp3b Plk3 Pacc1 Npc1 Mmp12 Tmem168 Ube2s Mis12 Itpr2 Mcl1 Naa40 Cstb
Srpk1 Cd84 Zfp653 Bap1 Baz1a Tpp1 Usp1 Rnh1 Klf2 Dpp7 Rims2 Dpys Hgsnat Reps2 Tmsb10 Zmpste24 Ptgir Traf7 Plin3 Scpep1 Cars1 Fnip2 Galc Mthfd2 Tep1
Ttc38 Bcl2l11 Atf3 Gars1 Klhl18 Klf6 Cndp2 Kcnk13 Il1a Anxa4 Crct1 Ppp1r15b Gnpda1 Cd68 Tmed3 Knstrn Nlrc4 Rftn1 B4galt7 Psd4 Lcmt2 Myof Hdac2 Mapk1ip1l Clic4
Smc6 Aph1c Manba Pwwp2b Zfp68 Gpnmb Itga5 Fars2 Tecpr1 Trappc8 Zbtb1 Myc Fabp4 Zfp263 Per2 Flvcr1 Socs6 Supt20 Gm20775 Npnt Pkib Brca1 Rab3gap2 Emp1 Niban2

Down-regulated or lower (250):
Sp110-ps2, Ca8, Col7a1, Zfp7, Dnmt3l, Gmds, Emid1, Nudt17, Trim66, Sox13, Myo1d, Prl7a1, Pcdhgb7, Vat1l, Camk2b, Gfra1, Ugt1a6b, Spp1, Sparcl1, Shf, Gm17455, Adora2a, Pex26, Dgkb, Mgp,
Nudt10, Akr1c18, S100a4, Spock1, Abi2, Chtf18, Tnr, Zdhhc14, Ablim2, Slc1a1, Slc6a11, Pcdh8, Atp1b2, Sox3, Cyp4f17, Spta1, Slc12a9, Prkag2, Dclk1, Slc41a1, Gldc, Gm6161, Thnsl2, Epb41l4b, Tril,
Mturn, Nrarp, Ank, Nfxl1, Cry1, Six5, Acss2, Abca5, Aldh1a1, Lgi4, P2rx6, Sox5, Sertad4, Aldh1a7, Vstm2a, Slain2, Arhgef9, Kirrel3, Camkk1, Xpnpep3, Tafa5, B630019K06Rik, Aldoc, Col11a2, Agt,
Rlbp1, Mkrn3, Gabbr2, Cyb5a, Tmem63b, Pram1, Pls1, Kat2b, Otx1, Col9a3, Cdkl5, Atp1b1, Nhsl2, Fpr1, Thbs2, Kit, Zcchc12, Glycam1, Dgke, Ssc5d, Fzd4, Akr1c12, Ggcx, Col6a1, Tbl2,
Irag1, Ecscr, Slc14a1, Phyhipl, Bmpr1a, Pcdhga10, Fbrsl1, Klf9, Sall1, Zhx3, Agbl2, Adcy1, Disp3, Gpt2, Fam53a, Sod1, Arhgef5, Dll1, Catip, Frs3, Agrn, Gbp3, Nudt11, Susd2, Grik2,
Lhfpl3, Hsd17b7, Slc38a3, Ttll7, Gfap, Tmem100, Pcdhga6, Zfp189, Kcnf1, Ccdc3, Vcan, Htra1, Cluh, Rgs7, Slc18b1, Lamc2, Cyria, Mfap1b, Sntg2, Cstad, Slc6a15, Itih3, Slc16a1, Ube2e2, Pcdhgc5,
Hs2st1, Slc7a5, Ccdc159, Pcp4, Igfbp6, Atoh8, Ackr3, Slc25a23, Ncan, Fut7, Serpinb1a, Rcor2, Foxs1, Mpzl3, Cldn10, Ptn, Snx14, Cadps, Cend1, C2cd3, Bcan, Id3, Usp2, Hspb6, Snta1,
Aqp4, Tpd52l1, Map4, Lratd2, Nsg2, Zfp12, Cdh22, Gabrb3, Fbxo2, Syt6, Gabra4, Clec5a, Ndrg4, Arhgef26, Rhbdl3, Tmem151a, Col8a2, Higd1a, Diras2, Rgcc, Stil, Scg2, Tagln3, Fgfr2, Prom1,
Col5a3, Net1, Tox, Haghl, Sgcg, Nhlrc2, Stk32a, Serpinf1, Eif2ak2, 2810459M11Rik, Galnt9, Rap1gap, Fam13a, 6330549D23Rik, Hs3st3b1, Sprr1a, Slco4a1, Ctnnbip1, Tia1, Ssbp2, Gad1, Armh4, Kcna6, Gng3, Tspan6,
Tnfrsf19, Gpc5, Fxyd2, Cdc16, Mt1, Vdr, Tmem38b, Npas2, Ggta1, Pth1r, Fam174b, Arhgdig, Tuba8, Nrxn3, Bex2, Prickle1, Thsd7a, Zfp354c, Ifitm6, Scd1, Mpp2, Nat8f4, Cntnap2, AI854703, Cpxm1

Gene list: Trem2 Anti-Inflammatory Suppressed Pro-Inflammatory GSE157891 2
Study: GSE157891
